CPC006 PL21 6H-bi 2536-10.0
Homo sapiens, Enrichr library LINCS L1000 Chem Pert

Set type: genes differentially expressed after treatment with a drug or compound
Resource: https://clue.io/

Up-regulated or higher (122):
- ACO2 (aconitase 2)
- ADCYAP1 (adenylate cyclase activating polypeptide 1)
- AHCYL2 (adenosylhomocysteinase like 2)
- ALG12 (ALG12 alpha-1,6-mannosyltransferase)
- ALOX5AP (arachidonate 5-lipoxygenase activating protein)
- ANKRA2 (ankyrin repeat family A member 2)
- ANKRD36BP2 (ankyrin repeat domain 36B pseudogene 2)
- AP3S2 (adaptor related protein complex 3 subunit sigma 2)
- APBA1 (amyloid beta precursor protein binding family A member 1)
- APEH (acylaminoacyl-peptide hydrolase)
- APOA1 (apolipoprotein A1)
- APOE (apolipoprotein E)
- ARHGAP28 (Rho GTPase activating protein 28)
- ARIH1 (ariadne RBR E3 ubiquitin protein ligase 1)
- ASGR1 (asialoglycoprotein receptor 1)
- ATP2B2 (ATPase plasma membrane Ca2+ transporting 2)
- AURKA (aurora kinase A)
- BAX (BCL2 associated X, apoptosis regulator)
- BBX (BBX high mobility group box domain containing)
- BCL2 (BCL2 apoptosis regulator)
- BCL7C (BAF chromatin remodeling complex subunit BCL7C)
- BRD3OS (BRD3 opposite strand)
- C1orf116 (chromosome 1 open reading frame 116)
- C1orf35 (chromosome 1 open reading frame 35)
- C1orf54 (chromosome 1 open reading frame 54)
- C1QA (complement C1q A chain)
- C1QB (complement C1q B chain)
- C2CD5 (C2 calcium dependent domain containing 5)
- CA12 (carbonic anhydrase 12)
- CA5BP1 (carbonic anhydrase 5B pseudogene 1)
- CACNA1D (calcium voltage-gated channel subunit alpha1 D)
- CACYBP (calcyclin binding protein)
- CALD1 (caldesmon 1)
- CAPN10 (calpain 10)
- CCDC6 (coiled-coil domain containing 6)
- CCL19 (C-C motif chemokine ligand 19)
- CCNB1 (cyclin B1)
- CCND2 (cyclin D2)
- CD163 (CD163 molecule)
- CDC45 (cell division cycle 45)
- CDK6 (cyclin dependent kinase 6)
- CEP104 (centrosomal protein 104)
- CFH (complement factor H)
- CIB2 (calcium and integrin binding family member 2)
- CLCA2 (chloride channel accessory 2)
- CLDN15 (claudin 15)
- CNTLN (centlein)
- COL1A1 (collagen type I alpha 1 chain)
- COPS8 (COP9 signalosome subunit 8)
- CREBBP (CREB binding lysine acetyltransferase)
- CRISP1 (cysteine rich secretory protein 1)
- CTSB (cathepsin B)
- CYBB (cytochrome b-245 beta chain)
- CYP2C9 (cytochrome P450 family 2 subfamily C member 9)
- CYP51A1 (cytochrome P450 family 51 subfamily A member 1)
- DAP (death associated protein)
- DLEC1 (DLEC1 cilia and flagella associated protein)
- DPM2 (dolichyl-phosphate mannosyltransferase subunit 2, regulatory)
- DYRK2 (dual specificity tyrosine phosphorylation regulated kinase 2)
- DYSF (dysferlin)
- EDEM3 (ER degradation enhancing alpha-mannosidase like protein 3)
- EGFR (epidermal growth factor receptor)
- EI24 (EI24 autophagy associated transmembrane protein)
- ELF5 (E74 like ETS transcription factor 5)
- EMG1 (EMG1 N1-specific pseudouridine methyltransferase)
- EPOR (erythropoietin receptor)
- ESD (esterase D)
- ETV2 (ETS variant transcription factor 2)
- F8 (coagulation factor VIII)
- FAM174C (family with sequence similarity 174 member C)
- FAM53B (family with sequence similarity 53 member B)
- FBXL12 (F-box and leucine rich repeat protein 12)
- FBXL6 (F-box and leucine rich repeat protein 6)
- FYN (FYN proto-oncogene, Src family tyrosine kinase)
- GHR (growth hormone receptor)
- GNAI3 (G protein subunit alpha i3)
- GTF2H3 (general transcription factor IIH subunit 3)
- GYS1 (glycogen synthase 1)
- H2BC4 (H2B clustered histone 4)
- IFT122 (intraflagellar transport 122)
- IGFBP1 (insulin like growth factor binding protein 1)
- IGFBP2 (insulin like growth factor binding protein 2)
- INF2 (inverted formin 2)
- ING1 (inhibitor of growth family member 1)
- INKA2 (inka box actin regulator 2)
- INPP5D (inositol polyphosphate-5-phosphatase D)
- LINC00588 (long independently transcribed non-coding RNA 588)
- LSM14A (LSM14A mRNA processing body assembly factor)
- MAMLD1 (mastermind like domain containing 1)
- MFF (mitochondrial fission factor)
- MPIG6B (megakaryocyte and platelet inhibitory receptor G6b)
- NEU2 (neuraminidase 2)
- NOL3 (nucleolar protein 3)
- NPHP4 (nephrocystin 4)
- NR0B2 (nuclear receptor subfamily 0 group B member 2)
- NR1H2 (nuclear receptor subfamily 1 group H member 2)
- NUDCD3 (NudC domain containing 3)
- ODR4 (odr-4 GPCR localization factor homolog)
- P4HA2 (prolyl 4-hydroxylase subunit alpha 2)
- PPP2R5A (protein phosphatase 2 regulatory subunit B'alpha)
- RAD50 (RAD50 double strand break repair protein)
- RASGRF1 (Ras protein specific guanine nucleotide releasing factor 1)
- RASL12 (RAS like family 12)
- REG1CP (regenerating family member 1 gamma, pseudogene)
- RETREG2 (reticulophagy regulator family member 2)
- SLC14A2 (solute carrier family 14 member 2)
- SLC19A4P (solute carrier family 19 member 4, pseudogene)
- SMC1A (structural maintenance of chromosomes 1A)
- SPAG4 (sperm associated antigen 4)
- SZRD1 (SUZ RNA binding domain containing 1)
- TAF1A (TATA-box binding protein associated factor, RNA polymerase I subunit A)
- TCTA (T cell leukemia translocation altered)
- THEMIS2 (thymocyte selection associated family member 2)
- TJP1 (tight junction protein 1)
- TLCD3A (TLC domain containing 3A)
- TRAPPC11 (trafficking protein particle complex subunit 11)
- TRIM13 (tripartite motif containing 13)
- TUBB6 (tubulin beta 6 class V)
- UBQLN2 (ubiquilin 2)
- VAPB (VAMP associated protein B and C)
- VWA7 (von Willebrand factor A domain containing 7)
- XK (X-linked Kx blood group antigen, Kell and VPS13A binding protein)

Down-regulated or lower (103):
- BCR (BCR activator of RhoGEF and GTPase)
- ARL6IP1 (ARL6 interacting reticulophagy regulator 1)
- BCLAF1 (BCL2 associated transcription factor 1)
- DKC1 (dyskerin pseudouridine synthase 1)
- RAB21 (RAB21, member RAS oncogene family)
- GBP1 (guanylate binding protein 1)
- TASP1 (taspase 1)
- DOCK9 (dedicator of cytokinesis 9)
- GJA5 (gap junction protein alpha 5)
- EYA2 (EYA transcriptional coactivator and phosphatase 2)
- CLK4 (CDC like kinase 4)
- LOC100499177
- ANXA11 (annexin A11)
- SCRN1 (secernin 1)
- CLTB (clathrin light chain B)
- KIF25 (kinesin family member 25)
- UBE3C (ubiquitin protein ligase E3C)
- RPA3 (replication protein A3)
- EPB41L2 (erythrocyte membrane protein band 4.1 like 2)
- PNLIPRP1 (pancreatic lipase related protein 1)
- GUF1 (GTP binding elongation factor GUF1)
- GABRE (gamma-aminobutyric acid type A receptor subunit epsilon)
- FTSJ1 (FtsJ RNA 2'-O-methyltransferase 1)
- CAD (carbamoyl-phosphate synthetase 2, aspartate transcarbamylase, and dihydroorotase)
- AMPD2 (adenosine monophosphate deaminase 2)
- ASF1B (anti-silencing function 1B histone chaperone)
- MRPL19 (mitochondrial ribosomal protein L19)
- DTNA (dystrobrevin alpha)
- AKAP10 (A-kinase anchoring protein 10)
- SLC25A46 (solute carrier family 25 member 46)
- AGER (advanced glycosylation end-product specific receptor)
- ZNF839 (zinc finger protein 839)
- ITSN1 (intersectin 1)
- ADCY2 (adenylate cyclase 2)
- ASB4 (ankyrin repeat and SOCS box containing 4)
- PRR15L (proline rich 15 like)
- CALM1 (calmodulin 1)
- IGSF3 (immunoglobulin superfamily member 3)
- GHRHR (growth hormone releasing hormone receptor)
- KIF20A (kinesin family member 20A)
- TACC2 (transforming acidic coiled-coil containing protein 2)
- CLTC (clathrin heavy chain)
- FGA (fibrinogen alpha chain)
- ATP2C2 (ATPase secretory pathway Ca2+ transporting 2)
- PTP4A2 (protein tyrosine phosphatase 4A2)
- RBMS1 (RNA binding motif single stranded interacting protein 1)
- KAZN (kazrin, periplakin interacting protein)
- TERF2IP (TERF2 interacting protein)
- CBS (cystathionine beta-synthase)
- ZMYM2 (zinc finger MYM-type containing 2)
- DOCK6 (dedicator of cytokinesis 6)
- DRC4 (dynein regulatory complex subunit 4)
- TGM1 (transglutaminase 1)
- BLK (BLK proto-oncogene, Src family tyrosine kinase)
- CDH4 (cadherin 4)
- EFHD1 (EF-hand domain family member D1)
- COPB2 (coat protein complex I subunit beta 2)
- RBM6 (RNA binding motif protein 6)
- GABRR2 (gamma-aminobutyric acid type A receptor subunit rho2)
- KIF22 (kinesin family member 22)
- MACF1 (microtubule actin crosslinking factor 1)
- SEC63 (SEC63 protein translocation regulator)
- SHLD2 (shieldin complex subunit 2)
- HLA-DPA1 (major histocompatibility complex, class II, DP alpha 1)
- TMEM242 (transmembrane protein 242)
- GRAMD4 (GRAM domain containing 4)
- CTNS (cystinosin, lysosomal cystine transporter)
- JADE2 (jade family PHD finger 2)
- ACKR1 (atypical chemokine receptor 1 (Duffy blood group))
- EXOSC4 (exosome component 4)
- ARF1 (ARF GTPase 1)
- MMP2 (matrix metallopeptidase 2)
- ECPAS (Ecm29 proteasome adaptor and scaffold)
- SNHG20 (small nucleolar RNA host gene 20)
- GATA3 (GATA binding protein 3)
- CDC27 (cell division cycle 27)
- CD40 (CD40 molecule)
- AIMP2 (aminoacyl tRNA synthetase complex interacting multifunctional protein 2)
- DUSP4 (dual specificity phosphatase 4)
- CDK5RAP3 (CDK5 regulatory subunit associated protein 3)
- MBNL1 (muscleblind like splicing regulator 1)
- CLIC3 (CLIC family member 3)
- SMNDC1 (survival motor neuron domain containing 1)
- ZNF821 (zinc finger protein 821)
- NRAS (NRAS proto-oncogene, GTPase)
- ALMS1 (ALMS1 centrosome and basal body associated protein)
- KIT (KIT proto-oncogene, receptor tyrosine kinase)
- SMARCC1 (SWI/SNF related BAF chromatin remodeling complex subunit C1)
- ERGIC3 (ERGIC and golgi 3)
- ALX3 (ALX homeobox 3)
- RGS9 (regulator of G protein signaling 9)
- XBP1 (X-box binding protein 1)
- DST (dystonin)
- KDSR (3-ketodihydrosphingosine reductase)
- DPP6 (dipeptidyl peptidase like 6)
- CCL5 (C-C motif chemokine ligand 5)
- GAPVD1 (GTPase activating protein and VPS9 domains 1)
- MCTP1 (multiple C2 and transmembrane domain containing 1)
- RGS10 (regulator of G protein signaling 10)
- CLDN7 (claudin 7)
- TOX4 (TOX high mobility group box family member 4)
- LPGAT1 (lysophosphatidylglycerol acyltransferase 1)
- CRYGC (crystallin gamma C)
